Organism: Homo sapiens
Source: Enrichr library LINCS L1000 Chem Pert
Set type: genes differentially expressed after treatment with a drug or compound
Resource: https://clue.io/

Up-regulated or higher (80):
KAZN, CLCNKB, THAP12, YRDC, HCRT, RPA1, LAMB4, PLEKHH3, AKAP13, ELAC2, JAK1, NR0B1, KHDRBS1, SLC27A3, ASRGL1, ADARB1, PHGDH, TAFAZZIN, ABCC8, ATP6V0E1, TRIO, ADH5, ARF6, HAUS5, ITGB3,
CA12, CDH17, NCR3, ITPK1, SERPINB13, ADD3, PTK2B, BRAP, HTR5A, CTBP2, AOAH, AMZ2, NRXN3, NR0B2, GAR1, PPP2R2D, NFIB, REEP4, APEH, NPEPL1, NRG1, DKFZP434A062, MNAT1, SPINK2, JPT2,
VIPAS39, RREB1, IDS, MBNL1, XPO7, PKLR, C5, ADCK2, AOX1, PRX, MAP2K2, CAD, TBC1D1, DTNA, HSPG2, ITGA2B, HHLA1, HAVCR1, PKP3, NR4A2, INHBA, ZNF232, PPP1R7, RASGRP2, PTMA,
ZZEF1, INVS, NOX1, ARHGEF6, SUB1

Down-regulated or lower (61):
DAAM2 TSEN2 CDKN2D NFKB2 PPP2R5D CDC14B SUGCT ATP5MG ABCG1 H2AZ2 GAL ZMYM2 ZMIZ1 APRT CNOT4 ARHGAP11A BMP7 EHD1 CACNA1I PRKACA LDB3 AP1M2 ACAT1 RAI14 COLEC11
CACNA2D1 HLA-DRA TMEM109 ABCC6 EPHB2 CD209 EFCAB11 TBPL1 FPGS NOP14-AS1 CCDC33 ANK2 NMT1 IDH2 CYP2A7 ENPP1 PPIL2 LPGAT1 EPAS1 APMAP ABI2 ANGEL2 EIF1AX NCK2 CAPRIN2
CBX8 CCDC40 TMEM230 METRN CREB1 DCP1A DPY19L2P2 EMC9 CEP135 DLK2 ATP2A3

Gene set: CPC006 JHUEM2 6H-ct-200783-10.0
